Organism: Homo sapiens
Source: Harmonizome dataset LINCS L1000 CMAP CRISPR Knockout Consensus Signatures
Set type: gene perturbation
Association: gene-gene associations by differential expression of gene A following perturbation of gene B
Measurement: gene expression by L1000 assay

Increased expression (250):
ATP6V1D, ALCAM, ANXA1, CA2, AK4, LMO2, LY96, DKK1, POLDIP2, F2RL1, DHRS2, MT1E, MT1G, ANXA3, SPRED2, HOPX, SGK1, GJA1, SPARCL1, CD59, ABLIM1, MT1F, MT1H, MT1HL1, IFI27,
GSTO1, SAT1, CSRP3, MT2A, MYOF, CPVL, RGS13, CDCA4, ISG20, RASSF2, BCL2A1, FABP7, SLC16A1, XIC, NDUFB5, MYO1C, LXN, MT1X, GLIPR1, EVI2A, RGS10, EIF5A, STEAP1, STX7, TNFSF4,
NEDD9, SH3GLB1, ITGA6, BIRC3, FZD6, MYRF, GPRC5A, IL6ST, EIF2S3, AREG, SULT1C2, CCK, SRPX2, CTSS, ZDHHC6, PHLDA1, MAL, ZMAT3, CAV2, DHRS3, SNAP23, TRIM22, ATG5, CCNG1, ME2,
ATP6V0E1, WIF1, NLRP2, LIMS1, LSM1, TGFBR2, MICAL2, AMIGO2, PRKCQ, DCBLD2, GPX1, TIMM9, RGS4, TP53I3, OXSM, EIF5, GSTP1, STON1, SELENOT, PLPBP, ZNF277, REEP5, PRKD3, TEX10, AP1S2,
PLAU, LGALS3, DNAJA3, BTG3, ARID4A, COMMD10, ELL2, CCT4, TSPAN6, BCAT1, RPP40, YIPF5, HSPD1, CASP4, CAMK2N1, P2RY14, B2M, STK17A, RRAS2, VTI1B, PLIN3, PRKCH, MRPL18, CYB5R4, AKAP12,
SRPRB, CFI, IL18, C1orf54, RAB11FIP1, NAB1, KLK10, PLEK2, CCNC, SKAP2, CNTN1, CRIPT, NCOA4, ELK3, SLC31A2, ADPRM, CEMIP, OPTN, TMEM243, SCEL, SPRR3, TIGAR, CDC42, SCNN1A, IL1R2,
MAT2B, RPL36, SLC35A3, MYBPC1, DYNLT3, ADM, COMMD8, MSMO1, PDE4B, MMD, SSR3, GTF2H1, PCTP, RIOX2, HOXA1, ADGRE1, POPDC3, KRT81, FAS, TMEM135, ACP1, MAP3K7CL, CARHSP1, MDFIC, YPEL5,
GYPC, SYNGR2, TNFSF10, GDE1, CNN3, GZMK, CD86, CNIH1, ALDH1A1, COX7A2L, LBH, GTF2H5, ERGIC2, OSTM1, EIF2S1, EAF2, PMAIP1, CKS2, GASK1B, SPP1, NPC2, PDP1, HIGD1A, MAFF, CHMP2B,
TSC22D1, CTSB, NEDD4, GALNT10, CADM1, CD53, ANXA2P2, PIGP, OSMR, DRC9, TARBP1, CREM, TCEAL9, MRPL19, ATP10D, NUP37, CSTB, RBM47, TESC, RNF14, CALCRL, DYRK4, BMAL2, SRGN, GMPR2,
TSPAN5, ATP5MJ, GOLGA7, HCRT, TGIF1, FABP4, TMOD3, SLC35D2, STXBP6, MNAT1, CLDND1, NPM1, CLEC2B, GDI2, PPARG, KRT7, MCL1, ABHD10, MCTS1, SH3YL1, GPC3, RGCC, ANXA2, GBP2, SAR1B

Decreased expression (249):
SSBP2, RPS4Y1, DCLK1, STK26, GNAS, DEGS1, NFATC3, AEBP1, KAZN, LY6E, SKIC2, AQP3, TUBB2B, NEFH, OLFM4, FBLN2, PDZRN3, PUF60, ASS1, PMP22, PBX3, ZIC1, PLXND1, YBX3, PEG10,
CDKN1B, SMARCC2, KDM5D, RET, PTN, SLC75A1, DSP, CRABP2, SELENBP1, FAM110B, ACKR3, HMGB2, GREM1, FBLN1, SDHA, RAD21, SLIT2, PTP4A2, KIAA0930, HOXC10, PCOLCE, PRPF8, FUS, KCND3, CYFIP2,
COL16A1, AGAP1, HNRNPM, ACTC1, RTN1, PCP4, ELN, CXCL14, FXYD1, EIF1AY, DDX3Y, SCRIB, L1CAM, MAZ, LPCAT1, SRRT, DACH1, MAF, AKR1C2, FLNC, CIT, RTN2, CLEC3B, ARID1A, AUTS2,
SNRNP200, EML3, MAP7, ADCY1, NPEPL1, PRUNE2, OLFM1, BAHCC1, CFB, COLEC12, HMGB1, TPSAB1, INSM1, SORBS2, SLC29A1, MCM7, CYP1B1, MICAL1, REPIN1, SYNE3, DGS2, MDC1, STK25, TIMM22, ITGA8,
MCM5, RCAN2, HNRNPA2B1, MAOA, PGGHG, SDHAP1, AZU1, OBSL1, NEFM, BAG6, SUGP2, PLPP3, KCNN2, MICALL2, ANPEP, GSE1, TFF3, TNFAIP6, PLCB3, CNPY3, SYNGR3, SYBU, PDGFRB, OSR2, EPB41L3,
TXLNA, CKAP4, ACADVL, ELAC2, DDX11, CBX5, TCTA, MAEA, GGA1, RBM10, NBPF10, STUB1, DHFR, XYLT1, COL14A1, SMAD7, DKFZP586I1420, KBTBD11, CDK5RAP3, ABCA2, FIS1, REEP1, SNRNP70, ADD1, ISYNA1,
HNRNPA3, STEAP3, NBEA, FAM117A, RUNX1T1, SDC3, MAGED1, NELL2, TRRAP, KRT19, IRX5, PPL, MB, CCL2, PRKDC, HSPB8, EWSR1, CTBP1, NSUN5P1, RAPSN, ZNF423, TLK2, IGLL1, G0S2, MYH11,
SYNM, TENT5A, EHMT2, DNMT1, SEMA4C, ZBED1, SIX2, EXOSC10, CDK11A, IRAK1, XPO7, TMEM131L, CRLF1, BGN, TSPAN4, HMGN3, SLC4A2, NCOR1, INTS1, MATN2, SUN2, PAN2, WASL, RAB26, DGCR8,
TIMP3, PRDX2, HLA-DQA1, SIDT2, SETBP1, ANK2, TBCD, MAP1B, DYNLL1, PDGFRL, RRBP1, AMOTL2, ATP1A2, MXRA5, TNC, ZZEF1, HNRNPR, COL6A2, NDRG1, SLC7A5, SUN1, ADAMTS3, FARP1, TBL1X, JUND,
CROCCP2, ADARB1, ERBB3, SMTN, EPHX2, HNRNPH3, ARHGEF40, LIMCH1, PWWP3A, CD81, TUBB3, PSMC5, ESYT1, FZD2, ATP5ME, VAMP1, AKR7A2, WDR6, DDX39A, DHX30, RBFOX2, HNRNPD, CFD, TWIST1

Set: LYSMD1
LysM domain containing 1 (NCBI Entrez Gene Database, 388695)
Link: https://ncbi.nlm.nih.gov/gene/388695
